0173570-0000
Homo sapiens, DSigDB

Evidence: expression signature from Connectivity Map microarrays

Down in MCF7 cells (3):
CYP1B1, INSIG1, CCNG2

Up in MCF7 cells (11):
GNL3L, BAG1, GINS4, RET, SIK1, NAV2, ZNF652, SGPP1, SLC7A11, EGR1, PHLDA1

Down in PC3 cells (43):
- CCNB2 (cyclin B2)
- OTULINL (OTU deubiquitinase with linear linkage specificity like)
- ADRB2 (adrenoceptor beta 2)
- CENPE (centromere protein E)
- HNRNPDL (heterogeneous nuclear ribonucleoprotein D like)
- NEK2 (NIMA related kinase 2)
- LDLR (low density lipoprotein receptor)
- DEPDC1 (DEP domain containing 1)
- CENPA (centromere protein A)
- KIF2C (kinesin family member 2C)
- SIM2 (SIM bHLH transcription factor 2)
- CCN2 (cellular communication network factor 2)
- CCNA2 (cyclin A2)
- KIF11 (kinesin family member 11)
- AMIGO2 (adhesion molecule with Ig like domain 2)
- WEE1 (WEE1 G2 checkpoint kinase)
- CCNB1 (cyclin B1)
- SLC35F6 (solute carrier family 35 member F6)
- PLK1 (polo like kinase 1)
- MKI67 (marker of proliferation Ki-67)
- CDC20 (cell division cycle 20)
- DLGAP5 (DLG associated protein 5)
- HMMR (hyaluronan mediated motility receptor)
- PHLDA1 (pleckstrin homology like domain family A member 1)
- SRSF3 (serine and arginine rich splicing factor 3)
- SERPINE1 (serpin family E member 1)
- THBS1 (thrombospondin 1)
- BUB1 (BUB1 mitotic checkpoint serine/threonine kinase)
- KIF20A (kinesin family member 20A)
- INSIG1 (insulin induced gene 1)
- SPC25 (SPC25 component of NDC80 kinetochore complex)
- AURKA (aurora kinase A)
- KIF23 (kinesin family member 23)
- NUP98 (nucleoporin 98 and 96 precursor)
- CENPF (centromere protein F)
- NAV3 (neuron navigator 3)
- GBX2 (gastrulation brain homeobox 2)
- CYP1B1 (cytochrome P450 family 1 subfamily B member 1)
- CDCA3 (cell division cycle associated 3)
- NDC80 (NDC80 kinetochore complex component)
- PSRC1 (proline and serine rich coiled-coil 1)
- ASPM (assembly factor for spindle microtubules)
- TPX2 (TPX2 microtubule nucleation factor)

Up in PC3 cells (15):
DMBT1 CTH STC1 BCL2A1 CXCL3 HERPUD1 IL11 DDIT4 CXCL2 ISG20 SMOX GRAMD1B DUSP1 MAP2K6 CD55
